# Bipartite Tad Ensures Tsix GSE111205 3

Organism: Mus musculus
Source: Enrichr library RNAseq Automatic GEO Signatures Mouse
Set type: genes differentially expressed between conditions of a GEO RNA-seq study

Up-regulated or higher (250):
Abhd17a Abt1 Abtb3 Acadm Adgrd2-ps Adh5 Adprh Akr1b8 Akr1c13 Ank1 Ankrd13a Aplp1 Apold1 Ass1 Atg101 Atp1a4 Atp5f1a B3gnt2 Baiap2 Bax Bbs2 Bcl3 Bloc1s2 Bmi1 Bmp4
Bora C7 Castor1 Ccdc25 Ccnd3 Cd37 Cdc45 Cdc5l Cdkn1c Chrna9 Chtf18 Ciao3 Clca3b Clstn3 Cndp2 Col6a4 Commd6 Cox5a Cox5b Crabp1 Crtap Cry1 Csrp2 Cth D16Ertd472e
D630023F18Rik Def6 Dhx16 Dis3 Dnaaf10 Dppa2 Dppa4 Dppa5a Dynlt2a2 Dyrk3 E2f2 Ech1 Eed Eif2s2 Eif4a1 Eif4e2 Epha2 Epop Eras Erf Etv4 Exoc3l Fam169a Fbxl3 Fbxo2
Fbxw9 Fig4 Gbx2 Gid8 Gjb3 Gjb4 Gjb5 Glud1 Gm10401 Gm13034 Gm14648 Gm5541 Gm9531 Gm9785 Gna14 Gpalpp1 Gpx2 Grin2a Gtse1 H2-Eb1 Hat1 Hdac1-ps Hdac2 Hes6 Hmces
Hnrnpc Hoxd13 Hsp90aa1 Hspb1 Hspbp1 Ift20 Ift70a1 Iftap Inhbb Insyn2b Irx2 Itpk1 Kank3 Kctd1 Kctd12 Kirrel2 Klf5 Krt42 Lage3 Lama3 Lap3 Laptm5 Llph Sap25 Lzic
Map4k3 Mdga1 Med27 Metrn Mras Mrpl21 Mrpl40 Mrpl52 Mrps31 Mrps34 Ms4a10 Mslnl Msrb1 mt-Co1 mt-Cytb Mycbp2 Myg1 Myl4 Mylpf Mymx Mzt1 Ndfip2 Ndufa11 Ndufa8 Ngdn
Ngfr Nkx6-3 Nlrp4f Nme7 Nnat Nqo1 Nthl1 Ntn1 Nubp2 Odad3 Pagr1b Pcolce Pdgfa Pdhb Phb1 Phlda2 Phyhipl Pibf1 Plin5 Pmm1 Pnp Polr1h Pou4f1 Pou4f2 Pou5f1
Ppm1f Ppm1j Prps1 Psma6 Psmb5 Psrc1 Ptgr1 Ramp3 Rarg Rbm26 Rbm38 Rchy1 Ripply3 Rnasek Rpf2 Rpp14 Rps12-ps4 Rps19bp1 Rpusd1 Sap30bp Serbp1 Sf3b5 Sftpd Siah1b Six1
Skic8 Slain1 Slc25a38 Slc6a16 Smdt1 Sncg Sntb2 Snx17 Socs2 Sod1 Sox15 Spred1 Spry2 Spta1 Srxn1 Ssc4d Ssr2 STRA13 Sub1 Suclg1 Sugt1 Tbc1d10b Tcea3 Tcf15 Themis2
Thoc6 Tle5 Tmem178 Tmem253 Trap1a Trappc2b Trp53 Trp53bp1 Tsen34 Txnip U2af1 U2af2 Ubb Ube2dnl1 Uchl3 Uqcrc1 Utp14a Vegfc Vma22 Vwa3b Zbtb8b Zfp219 Zfp42 Zfp473 Znrf2

Down-regulated or lower (250):
Csdc2, Ctso, Afap1, Serpinf1, E2f7, Mbnl1, Mapk11, Igf1r, A4galt, Ppp2r3a, Itgb1bp2, 4933430I17Rik, Ptpn13, Gm10406, Gm5796, Ctnnd2, Gm3020, Stmn4, Rnf182, Ank2, Eml5, 2610005L07Rik, Gm3383, Fbln2, Utp14b,
Cplx2, Chic1, Atp2b4, Timp3, Retreg1, Muc2, Gpat3, Gm3558, App, Met, Gm2897, Tns1, Hesx1, Cadm1, Or2y7, Aig1, C1qtnf1, Art3, Gm3002, Rfx6, Gbp4, Mtss2, Itga11, Slc5a7, Gm10340,
Syt11, Kif5c, Sox11, Oas1a, Gas6, Bdnf, Gm8108, Zhx2, Xrn1, Rps6kl1, Tro, Lamtor3l, Lactb, Rnasel, Fam199x, Slc9a5, Rcsd1, Gm4968, Uggt2, Dcn, Kcnq3, Galnt16, Ythdc2, Scml4, Eps15,
Mapk12, Gm3411, Podxl, Ahrr, Pitx2, Zfp521, Npas4, Matn4, Angpt1, Gm18190, Naaladl2, Nwd1, Sort1, Gm3164, Phf20l1, H2-T13, Gm3636, Gpc1, Ociad2, Zfp608, Gm21560, Glipr2, Lats1, Slc26a1, Zfp711,
Gpr173, Zmynd15, Adra1d, Gm3248, Slk, Sp100, Pla2g4b, Ltbp1, Spaca6, Tubb4a, Ifi203, Add2, Faxc, Nek6, Scai, St6gal1, Pi15, Soat1, Asah2, Nfkbiz, Madcam1, Gm3373, Arfgef3, Mal2, H2-Q4,
Ca14, Fbxo32, Gm21489, Phxr4, Trpc1, Rufy3, Gabrq, Serinc5, Casp12, Gm3194, Serpina10, Bend6, Pdlim3, Gm8206, Ano6, Cdh10, Lrrc8b, Dnaaf9, Setbp1, Csmd2, Ulk3, Lypd6, P3h4, Tulp4, Inhba,
Hip1r, Akt3, Nfe2l3, Dchs2, Glipr1, Trim12c, Gap43, Icosl, Elovl7, Rtl8c, Maob, Zfy1, Rhox4b, Tsc22d3, Map6, Ube2ql1, Mei1, Meis2, Tmem98, Slitrk2, Map3k1, Nap1l2, Gm43720, Elovl4, Gm2974,
Dpysl5, Tmc7, Ddx60, RP24-77E13.10, Gm21748, Cldn9, Gm7902, Gm3317, Atxn1l, A630001G21Rik, Abcc8, Gm3739, Zbtb37, Thsd4, Gm10409, Ccn6, Gm3029, Smpdl3a, Smtn, Gng11, Micall1, Tspan7, Gm42785, Lzts2, Clcn5,
Kcnmb4, Gm38393, Pfkp, Myl3, Rusc2, Tceal9, Dab2, Masp1, Serinc2, GM21860, Stk32a, Rgs4, Mpdz, Gm4294, Chrdl1, Dclk1, Prom1, Emilin2, Arrb1, Gm15186, Nbeal1, Or12j5, Tspoap1, Fmn1, Kif1a,
Slitrk3, B2m, Myo5a, Stk39, Lca5l, Cbln4, Rab6b, Tcte2, Gm3298, Tifa, Mamdc2, Ggt7, Gbp9, Kif21a, Syne2, Syngap1, Gsk3b, Stx3, Unc5b, Grb10, Nfat5, Rhoj, Tnnt3, Gm3526, Mapk8ip3

Study: GSE111205
